BRD-K98355012
Homo sapiens, Harmonizome dataset LINCS L1000 CMAP Chemical Perturbation Consensus Signatures

Set type: small molecule perturbation
Association: gene-small molecule associations by differential expression of gene following small molecule perturbation
Measurement: gene expression by L1000 assay

Increased expression (233):
CIRBP, RAB31, MRPL12, PPP4C, FPGS, TWF2, ABCB8, RUSF1, G0S2, LINC00652, CBX8, ARF5, NELFB, YIPF2, BIRC5, HEMK1, ARL6IP4, AUP1, KLHDC3, HSPBP1, ETFB, GPS1, RPS6KA4, ABHD17A, SPEG,
SNX17, CCDC85B, SLC25A11, ARPC1B, MRPL2, TRMU, NDRG2, POLD1, BCL7C, MPG, USF2, H1-10, UBE2I, HGS, SURF1, CST8, GFER, PRDM12, CXCL3, BET1L, ACTR1B, CLDN5, DUSP21, DGKZ, ERCC1,
OGDH, CACNA2D1, EIF2B5, GRM4, SOSTDC1, LZTFL1, KRT33A, EMC9, KIF25, RALY, RHBG, BAALC, GABRA1, SPHK1, ANAPC2, PAK4, CERS6, IFNAR1, NAP1L4, SLC25A10, HIRIP3, ACTG2, ATP4A, MLX, POLR2H,
PYCR3, REX1BD, ARFRP1, CXCL2, SIRT6, S100A13, EGFL7, SPTB, PARL, PPP2R1A, NCAPH2, SPI1, GRTP1, BICDL1, RNF7, PLEKHO1, ARPC4, PTPA, CREB3, UCKL1, PXMP2, NDUFA9, H2AC18, RWDD2B, INE1,
MACROD1, EXOSC9, MLST8, BMERB1, AP4M1, TPD52L2, TM4SF20, ICOSLG, NME1, SCAND1, CDK9, CIAO2B, ADRA2B, GRIN1, FAM76A, CXCL8, PRMT1, ELP5, MVP, TMEM223, POLD2, TAOK2, SDHAF1, GSK3A, EN2,
VEGFB, CDK10, TSPAN4, RORC, C1orf159, EYA4, GRM1, COX7A1, NFU1, RHOB, RALGDS, YBX2, RNASE1, APOA4, MTHFR, CENPX, RAC3, MT3, AAMP, HAUS4, FGGY, RBM42, RHOC, SYMPK, TIPRL,
BMX, FBXL15, VPS51, NXPH3, MAGEB2, WTAP, H2AC13, TOR3A, SLC12A4, MIS18A, FRS3, CCL21, DSN1, CDK5, CIB2, SMARCB1, PKMYT1, CA11, FASTKD4, TSPAN9, RAB11B, KDELR1, ATPAF2, ABHD10, CARHSP1,
DTYMK, MYBL2, TSSC4, P4HA1, FKBP4, AKIP1, TAGLN, TEX13B, SLC27A5, B4GAT1, VAX2, MAGOHB, MIR124-1HG, PMVK, GTF2H4, ASIP, ADORA1, HBB, NCBP2, KCNC4, CRTAM, RRP7A, TSPAN5, UBE2M, HOXA7,
TBL3, AGBL5, SLC25A30, POU3F2, DNAJC4, RPS6KB2, CXCL5, PCDHGA10, PTMS, REM1, ELP4, SLC1A7, OXLD1, MCRS1, ATAD3A, PVR, TFDP3, ZNF821, PRKAG1, EIF4EBP1, NPDC1, GFAP, CYP2A13, BOLA1, TRABD,
TELO2, TMEM106B, GNG13, ZNF785, SELENOW, CHPF2, MTG1, DMBT1

Decreased expression (207):
IQGAP1, USP6NL, ATXN7, SRPK1, ZFC3H1, MTM1, RAPGEF2, HSPA12A, XPOT, USP25, ZC3HAV1, SEC31A, AGTPBP1, EPRS1, ZFYVE26, PITRM1, ATP2A2, PROSER1, AIFM1, CNOT1, AARS1, PDZD8, ADAR, UPF2, FOXO1,
CDH1, RAP2B, PALMD, ECPAS, ANKS1A, HLA-DQA1, PPT2, AQR, ARFGEF1, SRPRA, XPO7, CPSF6, TADA2A, HECA, LONP2, SLC35D1, ACLY, PPP2R2A, TRIP12, GNRH1, HSD17B4, PPP2CA, SLC9A6, DTX4, WNK1,
ADNP, FHOD3, TAP1, CRY2, IK, VPS35, CDK7, LRPAP1, MYOF, CLDN10, CCNG1, APC, ACAD8, KLKB1, OVGP1, HIVEP1, LARGE1, SLC9A7, PIP4K2A, IL13RA1, HEXIM1, COBLL1, CCNA1, AUTS2, CNDP2,
IARS1, MAN2A2, PPM1B, EFNA1, RRP1B, MAN2B2, PLAG1, SECISBP2, HLA-F, UPF3B, CLIC5, DOCK2, STAT1, CDC14A, ATXN1, SSH1, TRIM22, SEC14L5, PIK3CD, PAIP2B, RPL21, KCNAB2, RASGRP3, BEST1, AVIL,
ARID3A, HABP4, DNAJC16, TRIM26, OSBP, MYCBP2, ZNF506, STXBP6, DHX57, AFF1, RBM6, SPAG1, HSP90AB1, SORBS1, CDK2, SMG8, EML1, FAM193A, GAL3ST4, ARHGAP32, PEX1, ELF4, FAM168A, PIK3R4, ANKRD10,
ATG2B, UBAP2, ATF7IP2, USP9X, GREB1, SMC1A, TAF4B, GLA, CREBBP, PABPC3, ZSCAN32, DDX5, FBXL7, DDX10, ATP5F1B, PDIA5, DUSP7, HLA-B, DYRK2, ASXL2, RBBP6, TLE4, PARP4, KIF13B, AGO2,
SPATA2, ELP1, ANKS1B, KDM6A, ALG13, ALAD, RNF44, SLC7A1, RNF111, CHD7, RTF1, ZBTB39, NCAPD3, ZNF106, LRP8, FNBP1, PIGG, RSRP1, JADE3, TESK2, TAP2, FOXJ3, ARHGEF12, POLA1, FAF2,
PRDX6, MBD1, GFRA3, TJP2, MAP9, XPC, FZD4, SLC17A1, GPATCH8, RNF4, SEC63, PMEL, HLA-C, TCF7L2, USP3, MFHAS1, YTHDF3, SMIM7, SKAP1, SCAF4, CELSR2, RSF1, PGBD5, SGMS1, TOP1,
OSBPL9, RARS1, BACH2, GLS2, GPATCH2, SIK3, IQCB1
